Organism: Homo sapiens
Source: Harmonizome dataset NIBR DRUG-seq U2OS MoA Box Gene Expression Profiles
Set type: drug perturbation
Association: gene-drug perturbation associations by differential expression of gene following drug perturbation
Measurement: gene expression by RNA-seq

Increased expression (33):
RPS14, RPL18, RPLP2, RPL38, RPL37A, LAMTOR4, RPS5, LGALS1, ROMO1, FAU, NDUFA9, PHPT1, C19orf33, PSMC3, BLVRB, COX5B, RPS15, UBC, COX8A, NDUFA11, NDUFS5, TIMP1, NAA10, GSTP1, ANO9,
MVP, NDUFA13, NDUFB10, UBB, RPS27, POLR2L, COX6B1, NDUFAF8

Decreased expression (15):
TECPR1, UBN1, RPL4, POLR1A, SETD2, NEFL, HSD11B1L, EIF4B, TTYH3, COTL1, E2F7, ZC3H15, USP21, SPARC, RMDN3

Gene set: AD-70-DU18_1uM
Dose=1uM (Novartis)
